Organism: Homo sapiens
Source: Harmonizome dataset LINCS L1000 CMAP CRISPR Knockout Consensus Signatures
Set type: gene perturbation
Association: gene-gene associations by differential expression of gene A following perturbation of gene B
Measurement: gene expression by L1000 assay

Increased expression (250):
XIC, NFKBIE, CNPY3, CXCL8, CASP10, PDGFC, LCN2, PDZK1IP1, RHOB, MNAT1, PCNA, GALNT6, LYZ, TNFSF10, CXCL1, MYRF, ALDH1A3, SVIL, LYPD1, ADAT1, TBC1D9, EVI2A, PUDP, UGCG, TXNDC9,
ENC1, NAT1, PRPF4, AQP3, FLRT3, PELI1, ZMAT3, EGR1, TPM4, ADM, PLK2, TNFAIP2, LEF1, S100A12, SNAPC1, TSPAN1, CRIP1, CAMK2N1, RAB11FIP1, PTPN13, HLA-DRA, TCN1, TYMS, ARHGAP26, SH3TC1,
S100A8, ATXN1, NREP, FLNA, CFB, ESR1, MEIS1, CD1B, COL6A1, CD74, IL13RA2, NCF2, HSPA6, COL11A1, LIMA1, MARCKS, TNFAIP3, ATP2A3, SERPINA1, RAD23B, DMBT1, CD1E, SPRY4, HOXC10, CCNA2,
CEMIP, HIP1, RIN2, TIGAR, TRIB2, ECM1, FGFR3, TYROBP, KRT23, SPATS2, S100A9, MMP10, DUSP5, NUSAP1, PLCB1, DNAJC15, PRR4, KDM6A, COPS7A, RTN2, CALD1, MYCN, H2AC6, ZYX, CTSS,
HSPA4L, BICD2, GLCE, BID, H2AZ2, TRH, MTCL1, ADH5, PHLDA1, VAMP8, CAPRIN1, CITED2, WDR47, CXCL3, CD1D, DKK1, TGFA, CARD10, G0S2, LAMP5, ZKSCAN1, RXYLT1, KLK10, THBS4, COMMD3,
PNO1, FOXF1, KIF23, CFI, PKP4, ARPC3, PPP1R15A, NDFIP1, EYA1, HCK, CST4, AFF1, HSD17B7, SULF1, USP46, CYTL1, RANBP9, BAZ2B, PCLAF, ATP6V1B2, NDUFB5, PPP3R1, TGIF1, SNRPB2, STEAP1,
SLC12A2, REG1A, UBXN7, SLCO3A1, PRR7, HOMER2, IL1RAP, TBC1D2, ADRB2, GALNT14, FXR1, SSX1, THAP9-AS1, CGRRF1, KCNJ15, CDC42EP3, FJX1, WASF1, CTSZ, RWDD2B, SRPK1, S100A7, CYP1A1, CDK14, TRIM38,
FAM114A2, COL2A1, RMND1, NPAS2, DLGAP5, HSPH1, IARS2, TUFT1, APBB2, ABHD2, LPO, FXYD2, HOXC6, CA9, MAPKAPK5, TUG1, LIPT1, MAP4K4, PDP1, GOLIM4, COL9A3, STX6, SMAD5, ARHGDIB, INHBA,
ZNF652, PKM, ZNF638, MMP11, CEP55, PPP1R3C, DUSP10, TLK2, IGF2BP3, CRYAB, THBS1, STATH, TBL1XR1, FCER1G, SERPINA5, TPD52L2, VOPP1, LMNB1, FCGR2A, TEX10, RBBP8, PLXNB2, SERINC5, EPHA2, PPP6C,
PTCH1, UPK1B, SPOP, VPS28, TKTL1, MN1, ITGA6, RRM2, AKAP8L, NEU1, C3orf52, ERC1, SLC44A4, MRS2, NCBP1, NPM1, COMMD8, CTSC, PSPH, ZC3H12A, CAV1, STC1, NUP37, USP10, ZSCAN18

Decreased expression (249):
RPS4Y1 IKZF1 EIF1AY PUF60 CCL19 HOPX CXCL13 HPGD KDM5D ADI1 CDH1 SERPINB9 ABCA8 TFPI CA2 ADH1B GNAS CXCL12 STAP2 CCL21 SLC26A3 FGG EIF5A FTH1 NPY1R
DNASE1L3 DDX3Y CD52 DCLK1 PON3 ATP8A1 GAL LTF DNAJA3 PIR IRS2 SRPX CXCL9 DDIT4 DSP GABRP NR2F1 RUNX3 RTN1 AREG CLDN8 FABP4 SOX11 UGT2B17 SPINK2
FOXO1 ADGRL4 VAMP1 TENT5A SORL1 VPS51 FKBP11 ZNF589 ABCG2 UXT CD36 CDO1 MALL PLPP3 PCP4 COL14A1 C3 COL4A3 ELF5 CP MAF HEPH CRABP1 PLAGL1 SELENBP1
GIMAP6 RNASE1 CDC20 IL33 LGR5 PMP22 ACKR1 NEBL DCN PCK1 MT1E MT1G CD69 ADAMDEC1 SELL TAF1D AQP1 CLIC5 ADGRF5 MS4A1 FGF9 APOD KRT7 PYCR1 CYP1B1
CLIC2 CLEC3B USP9Y RHOF SEMA6A RAI14 CERS4 CEACAM1 C4BPA TOX FABP1 GPX3 PTN EGR2 ADH1C GOLGA8H MEOX2 GPR171 NTRK2 CXCL10 FGB ANK2 FKBP2 TGFBR3 LRRC31
WDR13 EPHX1 ACSL5 CCDC92 ZBTB16 LMO3 CD81 MT1F LIMCH1 DDR2 MFAP5 FGA LCK SRD5A1 SERPIND1 ZG16 BANK1 BAD PTGDR CPS1 ATP6V0E2 PCBP2 STAT4 SLC22A3 PLXND1
HTATIP2 LXN MT1H SAMSN1 CEACAM7 HSD11B1 CD27 PLPP2 NDUFB11 CD320 MBL2 CH25H NDRG2 H2AX TUBA4A SC5D PTGDS HSD17B2 DIO1 NOP53 UGDH RTN3 MS4A12 TGM2 IGFBP1
NR1H3 STX4 TBL1X NUCB2 ATP1B3 LGR4 SST NID1 CYC1 CPNE1 ADRA2A IFI44L TCIM PTGER4 SLC7A1 DEPP1 PDIA4 P4HTM GREM2 NID2 CHI3L1 CCL5 GNG11 ITIH3 CLGN
CPM CALCA SCPEP1 FXYD1 PLCE1 HMG20B KRT17 RTL8C UCHL1 CLU TARBP1 RAPSN CD59 TMEM255A COX8A PPL HOXB2 CD99 HOXB6 FAM30A SELP NKX2-1 PAX5 CCL4 ENPP4
ABCC3 EPB41L4B SCRIB IL2RB LOX NINJ2 AKR1C2 PRSS8 PLPP1 UGT2B28 ACADVL S100A4 UROD NUPR1 COBLL1 LHPP SLC27A5 DHRS11 APOC1 PDE4DIP DCXR RPIA QPCT FBLN5

Gene list: UGT3A1
UDP glycosyltransferase family 3 member A1 (NCBI Entrez Gene Database, 133688)
Link: https://ncbi.nlm.nih.gov/gene/133688
